# S-Adenosyl-L-methionine (disulfate tosylate)_SNU-423

Organism: Homo sapiens
Source: Harmonizome dataset Tahoe Therapeutics Tahoe 100M Perturbation Atlas
Set type: drug perturbation
Association: gene-drug perturbation associations by differential expression of gene following drug perturbation
Measurement: gene expression by RNA-seq

S-Adenosyl-L-methionine (disulfate tosylate) perturbation in SNU-423 cell line (Tahoe Therapeutics)

Increased expression (100):
KCNMA1, SOD2, MYH9, TRIO, NAV2, EEF1A1, GRIN2A, IGFN1, GBE1, CADM1, EEF2, VEGFA, CDH13, ZMIZ1, HIVEP2, FNDC3B, FNIP1, AGAP1, FRMPD4, PDE10A, MYOF, P4HB, SQSTM1, FLNA, HDAC9,
SPTBN1, COL5A1, AFF3, RND3, MAGI2, SMG1, PRELID2, TNS3, HSP90B1, EGFR, ATXN1, FMNL2, MLPH, DUSP10, HUWE1, GOLGA4, CALR, AKT3, MACF1, EPB41L2, UBC, ZSWIM6, HSPA9, FOXO3, ZHX2,
ADM, PCBP2, RAB7A, INTS6, SEPTIN9, TMEM132D, COL7A1, RBMS3, FRMD4A, PFKFB4, IQCJ-SCHIP1, NEDD4L, KDM4B, IARS1, COL1A1, PRKCA, MMP12, ANKRD11, CANX, SDK1, MSN, BACE2, NAV1, FLNB, DST,
SLC35F3, ABL2, VAC14, SND1, TTC3, ARFGEF3, PCBP3, HELZ, ZCCHC7, PTEN, PPARD, SFPQ, APLP2, COL6A2, TBC1D22A, FBXO32, ABTB2, SLC8A1, CTBP2, COPA, TIMP2, NCOR2, SPTAN1, GFPT1, SLC39A11

Decreased expression (100):
- DCBLD2 (discoidin, CUB and LCCL domain containing 2)
- FTL (ferritin light chain)
- BICC1 (BicC family RNA binding protein 1)
- MT2A (metallothionein 2A)
- GAPDH (glyceraldehyde-3-phosphate dehydrogenase)
- FTH1 (ferritin heavy chain 1)
- HIF1A (hypoxia inducible factor 1 subunit alpha)
- GLIS3 (GLIS family zinc finger 3)
- VCL (vinculin)
- AKAP12 (A-kinase anchoring protein 12)
- PGK1 (phosphoglycerate kinase 1)
- NAMPT (nicotinamide phosphoribosyltransferase)
- EIF1 (eukaryotic translation initiation factor 1)
- PHLDB2 (pleckstrin homology like domain family B member 2)
- IFI6 (interferon alpha inducible protein 6)
- TMSB10 (thymosin beta 10)
- ITGB1 (integrin subunit beta 1)
- RPS12 (ribosomal protein S12)
- SERPINE1 (serpin family E member 1)
- TPT1 (tumor protein, translationally-controlled 1)
- RACK1 (receptor for activated C kinase 1)
- IFIT3 (interferon induced protein with tetratricopeptide repeats 3)
- RPL12 (ribosomal protein L12)
- ITGA2 (integrin subunit alpha 2)
- MKI67 (marker of proliferation Ki-67)
- B2M (beta-2-microglobulin)
- KYNU (kynureninase)
- PARP14 (poly(ADP-ribose) polymerase family member 14)
- IFITM3 (interferon induced transmembrane protein 3)
- LOC112694756 (uncharaterized LOC112694756)
- OSMR (oncostatin M receptor)
- KLF6 (KLF transcription factor 6)
- HLA-A (major histocompatibility complex, class I, A)
- EDIL3 (EGF like and discoidin domains 3)
- RPS6 (ribosomal protein S6)
- RPS3 (ribosomal protein S3)
- RPL19 (ribosomal protein L19)
- MARCKS (myristoylated alanine rich protein kinase C substrate)
- ANXA2 (annexin A2)
- CDCP1 (CUB domain containing protein 1)
- RPLP1 (ribosomal protein lateral stalk subunit P1)
- RPL37A (ribosomal protein L37a)
- HLA-B (major histocompatibility complex, class I, B)
- EXT1 (exostosin glycosyltransferase 1)
- GNAS (GNAS complex locus)
- BASP1 (brain abundant membrane attached signal protein 1)
- WSB1 (WD repeat and SOCS box containing 1)
- EHBP1 (EH domain binding protein 1)
- TOP2A (DNA topoisomerase II alpha)
- TFPI (tissue factor pathway inhibitor)
- RPL36 (ribosomal protein L36)
- ELL2 (elongation factor for RNA polymerase II 2)
- RTN4 (reticulon 4)
- FN1 (fibronectin 1)
- RPLP0 (ribosomal protein lateral stalk subunit P0)
- RPL32 (ribosomal protein L32)
- CDK17 (cyclin dependent kinase 17)
- PTPN12 (protein tyrosine phosphatase non-receptor type 12)
- RPL26 (ribosomal protein L26)
- RPS19 (ribosomal protein S19)
- VCAN (versican)
- ARL6IP1 (ARL6 interacting reticulophagy regulator 1)
- ATP2B1 (ATPase plasma membrane Ca2+ transporting 1)
- RIGI (RNA sensor RIG-I)
- LDHA (lactate dehydrogenase A)
- RPL31 (ribosomal protein L31)
- EGR1 (early growth response 1)
- RPL23 (ribosomal protein L23)
- NCOA7 (nuclear receptor coactivator 7)
- CAVIN1 (caveolae associated protein 1)
- IRF2BP2 (interferon regulatory factor 2 binding protein 2)
- IFI16 (interferon gamma inducible protein 16)
- TXNRD1 (thioredoxin reductase 1)
- STAT1 (signal transducer and activator of transcription 1)
- ARHGAP5 (Rho GTPase activating protein 5)
- ANLN (anillin, actin binding protein)
- KPNB1 (karyopherin subunit beta 1)
- PTMA (prothymosin alpha)
- TUBB (tubulin beta class I)
- ARPC2 (actin related protein 2/3 complex subunit 2)
- RPS24 (ribosomal protein S24)
- PNRC1 (proline rich nuclear receptor coactivator 1)
- TMEM41B (transmembrane protein 41B)
- STK17A (serine/threonine kinase 17a)
- ASPM (assembly factor for spindle microtubules)
- RAD21 (RAD21 cohesin complex component)
- NACA (nascent polypeptide associated complex subunit alpha)
- RPS14 (ribosomal protein S14)
- FAM162A (family with sequence similarity 162 member A)
- RPL36A (ribosomal protein L36a)
- RPL11 (ribosomal protein L11)
- RPL35 (ribosomal protein L35)
- PITPNC1 (phosphatidylinositol transfer protein cytoplasmic 1)
- SCD (stearoyl-CoA desaturase)
- ID1 (inhibitor of DNA binding 1)
- DCBLD1 (discoidin, CUB and LCCL domain containing 1)
- HLA-E (major histocompatibility complex, class I, E)
- THBS2 (thrombospondin 2)
- CENPF (centromere protein F)
- NR3C1 (nuclear receptor subfamily 3 group C member 1)
